Gene list: CPC014 HEPG2 6H-m9948-10.0
Species: Homo sapiens
Database: Enrichr library LINCS L1000 Chem Pert
Set type: genes differentially expressed after treatment with a drug or compound
Resource: https://clue.io/

Up-regulated or higher (53):
- CLDN7 (claudin 7)
- ATN1 (atrophin 1)
- CDC14B (cell division cycle 14B)
- PLEKHH3 (pleckstrin homology, MyTH4 and FERM domain containing H3)
- ATXN7L1 (ataxin 7 like 1)
- LMX1B (LIM homeobox transcription factor 1 beta)
- OSBPL7 (oxysterol binding protein like 7)
- CDC40 (cell division cycle 40)
- CREB1 (cAMP responsive element binding protein 1)
- FAM131B (family with sequence similarity 131 member B)
- CTBP2 (C-terminal binding protein 2)
- HTR5A (5-hydroxytryptamine receptor 5A)
- CEP72 (centrosomal protein 72)
- FAM234B (family with sequence similarity 234 member B)
- BAX (BCL2 associated X, apoptosis regulator)
- ETS2 (ETS proto-oncogene 2, transcription factor)
- HOMER2 (homer scaffold protein 2)
- LGI1 (leucine rich glioma inactivated 1)
- ENPP1 (ectonucleotide pyrophosphatase/phosphodiesterase 1)
- HUS1 (HUS1 checkpoint clamp component)
- APMAP (adipocyte plasma membrane associated protein)
- CALM1 (calmodulin 1)
- BBS9 (Bardet-Biedl syndrome 9)
- CHD8 (chromodomain helicase DNA binding protein 8)
- CROCC (ciliary rootlet coiled-coil, rootletin)
- ZWILCH (zwilch kinetochore protein)
- AOX1 (aldehyde oxidase 1)
- ARMH3 (armadillo like helical domain containing 3)
- INO80B (INO80 complex subunit B)
- AK2 (adenylate kinase 2)
- ITGB5 (integrin subunit beta 5)
- DKFZP434A062 (uncharacterized LOC26102)
- CLN8 (CLN8 transmembrane ER and ERGIC protein)
- ATXN2L (ataxin 2 like)
- JPT2 (Jupiter microtubule associated homolog 2)
- C11orf71 (chromosome 11 open reading frame 71)
- KCNJ12 (potassium inwardly rectifying channel subfamily J member 12)
- PID1 (phosphotyrosine interaction domain containing 1)
- DKK3 (dickkopf Wnt signaling pathway inhibitor 3)
- SPAG7 (sperm associated antigen 7)
- TDRD3 (tudor domain containing 3)
- CERS4 (ceramide synthase 4)
- NPR1 (natriuretic peptide receptor 1)
- ITGB6 (integrin subunit beta 6)
- BCR (BCR activator of RhoGEF and GTPase)
- MVB12B (multivesicular body subunit 12B)
- SH3BP5 (SH3 domain binding protein 5)
- PRCP (prolylcarboxypeptidase)
- SLC5A6 (solute carrier family 5 member 6)
- PHKB (phosphorylase kinase regulatory subunit beta)
- ITPR1 (inositol 1,4,5-trisphosphate receptor type 1)
- TATDN2 (TatD DNase domain containing 2)
- AQP1 (aquaporin 1 (Colton blood group))

Down-regulated or lower (32):
- ACOX1 (acyl-CoA oxidase 1)
- ACTN4 (actinin alpha 4)
- ADGRB3 (adhesion G protein-coupled receptor B3)
- ADRB3 (adrenoceptor beta 3)
- AMPD2 (adenosine monophosphate deaminase 2)
- ANK1 (ankyrin 1)
- AP3S2 (adaptor related protein complex 3 subunit sigma 2)
- ARHGAP25 (Rho GTPase activating protein 25)
- ARIH2 (ariadne RBR E3 ubiquitin protein ligase 2)
- ATAD2 (ATPase family AAA domain containing 2)
- ATP5PD (ATP synthase peripheral stalk subunit d)
- C6orf62 (chromosome 6 open reading frame 62)
- CACNA1I (calcium voltage-gated channel subunit alpha1 I)
- CALCRL (calcitonin receptor like receptor)
- CASKIN2 (CASK interacting protein 2)
- CASP2 (caspase 2)
- CCL22 (C-C motif chemokine ligand 22)
- CHN1 (chimerin 1)
- COPS8 (COP9 signalosome subunit 8)
- CRYZ (crystallin zeta)
- DAXX (death domain associated protein)
- DRD1 (dopamine receptor D1)
- EGR4 (early growth response 4)
- ELK4 (ETS transcription factor ELK4)
- GRM4 (glutamate metabotropic receptor 4)
- GTF2E2 (general transcription factor IIE subunit 2)
- ICAM3 (intercellular adhesion molecule 3)
- ILK (integrin linked kinase)
- NCK2 (NCK adaptor protein 2)
- NPLOC4 (NPL4 homolog, ubiquitin recognition factor)
- PSMD10 (proteasome 26S subunit, non-ATPase 10)
- VPS28 (VPS28 subunit of ESCRT-I)
